Organism: Homo sapiens
Source: Harmonizome dataset Tahoe Therapeutics Tahoe 100M Perturbation Atlas
Set type: drug perturbation
Association: gene-drug perturbation associations by differential expression of gene following drug perturbation
Measurement: gene expression by RNA-seq

Increased expression (100):
- IGFBP3 (insulin like growth factor binding protein 3)
- UGCG (UDP-glucose ceramide glucosyltransferase)
- UBA6 (ubiquitin like modifier activating enzyme 6)
- PLIN2 (perilipin 2)
- DLG1 (discs large MAGUK scaffold protein 1)
- ATP13A3 (ATPase 13A3)
- RBPJ (recombination signal binding protein for immunoglobulin kappa J region)
- PTBP3 (polypyrimidine tract binding protein 3)
- ABI3BP (ABI family member 3 binding protein)
- POTEF (POTE ankyrin domain family member F)
- FOSL1 (FOS like 1, AP-1 transcription factor subunit)
- KMT2E (lysine methyltransferase 2E (inactive))
- CCNL1 (cyclin L1)
- KDM6A (lysine demethylase 6A)
- CENPF (centromere protein F)
- MSN (moesin)
- TOP2A (DNA topoisomerase II alpha)
- FAM120A (family with sequence similarity 120 member A)
- AFF1 (ALF transcription elongation factor 1)
- HILPDA (hypoxia inducible lipid droplet associated)
- P4HB (prolyl 4-hydroxylase subunit beta)
- BBX (BBX high mobility group box domain containing)
- SRSF3 (serine and arginine rich splicing factor 3)
- PCBP2 (poly(rC) binding protein 2)
- SUCO (SUN domain containing ossification factor)
- MMP12 (matrix metallopeptidase 12)
- PPP1R15A (protein phosphatase 1 regulatory subunit 15A)
- KMT2C (lysine methyltransferase 2C)
- RANBP9 (RAN binding protein 9)
- USP3 (ubiquitin specific peptidase 3)
- SLC2A3 (solute carrier family 2 member 3)
- MED13L (mediator complex subunit 13L)
- EIF5 (eukaryotic translation initiation factor 5)
- RELCH (RAB11 binding and LisH domain, coiled-coil and HEAT repeat containing)
- ENO2 (enolase 2)
- ADAM9 (ADAM metallopeptidase domain 9)
- PTPRM (protein tyrosine phosphatase receptor type M)
- ATAD2 (ATPase family AAA domain containing 2)
- FAM168A (family with sequence similarity 168 member A)
- TFG (trafficking from ER to golgi regulator)
- HSPD1 (heat shock protein family D (Hsp60) member 1)
- PPP3CA (protein phosphatase 3 catalytic subunit alpha)
- ZFP36L1 (ZFP36 like 1 zinc finger CCCH-type)
- OLA1 (Obg like ATPase 1)
- GJD3 (gap junction protein delta 3)
- PCCA (propionyl-CoA carboxylase subunit alpha)
- PLK2 (polo like kinase 2)
- RAB8B (RAB8B, member RAS oncogene family)
- STC2 (stanniocalcin 2)
- ALKBH5 (alkB homolog 5, RNA demethylase)
- FBXO42 (F-box protein 42)
- TOX (thymocyte selection associated high mobility group box)
- TPX2 (TPX2 microtubule nucleation factor)
- EGFR (epidermal growth factor receptor)
- USP47 (ubiquitin specific peptidase 47)
- ERO1A (endoplasmic reticulum oxidoreductase 1 alpha)
- ARRDC3 (arrestin domain containing 3)
- PDS5B (PDS5 cohesin associated factor B)
- FOSB (FosB proto-oncogene, AP-1 transcription factor subunit)
- SSRP1 (structure specific recognition protein 1)
- RABGEF1 (RAB guanine nucleotide exchange factor 1)
- KIF23 (kinesin family member 23)
- RNPS1 (RNA binding protein with serine rich domain 1)
- RNF145 (ring finger protein 145)
- ZNF292 (zinc finger protein 292)
- MEF2A (myocyte enhancer factor 2A)
- RAB6A (RAB6A, member RAS oncogene family)
- MSI2 (musashi RNA binding protein 2)
- COL5A2 (collagen type V alpha 2 chain)
- RYBP (RING1 and YY1 binding protein)
- DPM1 (dolichyl-phosphate mannosyltransferase subunit 1, catalytic)
- SMC4 (structural maintenance of chromosomes 4)
- PIAS2 (protein inhibitor of activated STAT 2)
- MAP4K5 (mitogen-activated protein kinase kinase kinase kinase 5)
- IBTK (inhibitor of Bruton tyrosine kinase)
- CEP70 (centrosomal protein 70)
- INSIG1 (insulin induced gene 1)
- SETD5 (SET domain containing 5)
- REST (RE1 silencing transcription factor)
- CDK2AP2 (cyclin dependent kinase 2 associated protein 2)
- BRD2 (bromodomain containing 2)
- VEGFA (vascular endothelial growth factor A)
- PPARG (peroxisome proliferator activated receptor gamma)
- LCOR (ligand dependent nuclear receptor corepressor)
- PPDPF (pancreatic progenitor cell differentiation and proliferation factor)
- CRY1 (cryptochrome circadian regulator 1)
- PRKAG2 (protein kinase AMP-activated non-catalytic subunit gamma 2)
- LRRC58 (leucine rich repeat containing 58)
- PCM1 (pericentriolar material 1)
- EFHD2 (EF-hand domain family member D2)
- NFE2L1 (NFE2 like bZIP transcription factor 1)
- SEPTIN9 (septin 9)
- WEE1 (WEE1 G2 checkpoint kinase)
- PFN2 (profilin 2)
- MAST2 (microtubule associated serine/threonine kinase 2)
- VMP1 (vacuole membrane protein 1)
- P4HA1 (prolyl 4-hydroxylase subunit alpha 1)
- SEPTIN11 (septin 11)
- KTN1 (kinectin 1)
- RPL21 (ribosomal protein L21)

Decreased expression (100):
- HLA-B (major histocompatibility complex, class I, B)
- EXT1 (exostosin glycosyltransferase 1)
- CD44 (CD44 molecule (IN blood group))
- HSPA5 (heat shock protein family A (Hsp70) member 5)
- MT2A (metallothionein 2A)
- PHLDB2 (pleckstrin homology like domain family B member 2)
- NAMPT (nicotinamide phosphoribosyltransferase)
- PALM2AKAP2 (PALM2 and AKAP2 fusion)
- HLA-C (major histocompatibility complex, class I, C)
- ASAP1 (ArfGAP with SH3 domain, ankyrin repeat and PH domain 1)
- PLOD2 (procollagen-lysine,2-oxoglutarate 5-dioxygenase 2)
- BASP1 (brain abundant membrane attached signal protein 1)
- ANXA2 (annexin A2)
- KLF7 (KLF transcription factor 7)
- SMAD3 (SMAD family member 3)
- ETS1 (ETS proto-oncogene 1, transcription factor)
- ARFGEF2 (ARF guanine nucleotide exchange factor 2)
- DCBLD2 (discoidin, CUB and LCCL domain containing 2)
- OSMR (oncostatin M receptor)
- ACTG1 (actin gamma 1)
- ARL6IP1 (ARL6 interacting reticulophagy regulator 1)
- LOC112694756 (uncharaterized LOC112694756)
- TMSB4X (thymosin beta 4 X-linked)
- AHNAK (AHNAK nucleoprotein)
- TPT1 (tumor protein, translationally-controlled 1)
- TXNRD1 (thioredoxin reductase 1)
- PHACTR1 (phosphatase and actin regulator 1)
- IFI6 (interferon alpha inducible protein 6)
- FLNB (filamin B)
- NAP1L1 (nucleosome assembly protein 1 like 1)
- TUBB (tubulin beta class I)
- SLC12A8 (solute carrier family 12 member 8)
- RND3 (Rho family GTPase 3)
- HLA-A (major histocompatibility complex, class I, A)
- TMSB10 (thymosin beta 10)
- FNDC3B (fibronectin type III domain containing 3B)
- HSP90B1 (heat shock protein 90 beta family member 1)
- MARCHF6 (membrane associated ring-CH-type finger 6)
- TRIO (trio Rho guanine nucleotide exchange factor)
- ANKRD10 (ankyrin repeat domain 10)
- HLA-E (major histocompatibility complex, class I, E)
- RAD21 (RAD21 cohesin complex component)
- ASPH (aspartate beta-hydroxylase)
- RPLP2 (ribosomal protein lateral stalk subunit P2)
- LAMP1 (lysosome associated membrane protein 1)
- MICAL2 (microtubule associated monooxygenase, calponin and LIM domain containing 2)
- FLNA (filamin A)
- CANX (calnexin)
- ABL2 (ABL proto-oncogene 2, non-receptor tyrosine kinase)
- SEC61A1 (SEC61 translocon subunit alpha 1)
- GLIS3 (GLIS family zinc finger 3)
- FSTL1 (follistatin like 1)
- CAVIN1 (caveolae associated protein 1)
- STARD13 (StAR related lipid transfer domain containing 13)
- RB1CC1 (RB1 inducible coiled-coil 1)
- LMNA (lamin A/C)
- ENO1 (enolase 1)
- GNAS (GNAS complex locus)
- CXCL8 (C-X-C motif chemokine ligand 8)
- IL6ST (interleukin 6 cytokine family signal transducer)
- BZW1 (basic leucine zipper and W2 domains 1)
- TAF1D (TATA-box binding protein associated factor, RNA polymerase I subunit D)
- SQSTM1 (sequestosome 1)
- DDX5 (DEAD-box helicase 5)
- EIF1 (eukaryotic translation initiation factor 1)
- RRBP1 (ribosome binding protein 1)
- RPL26 (ribosomal protein L26)
- ZNF432 (zinc finger protein 432)
- DEK (DEK proto-oncogene)
- RNF213 (ring finger protein 213)
- NABP1 (nucleic acid binding protein 1)
- COL5A1 (collagen type V alpha 1 chain)
- CLTC (clathrin heavy chain)
- YWHAB (tyrosine 3-monooxygenase/tryptophan 5-monooxygenase activation protein beta)
- RAI14 (retinoic acid induced 14)
- ZEB2 (zinc finger E-box binding homeobox 2)
- ANKLE2 (ankyrin repeat and LEM domain containing 2)
- TFPI (tissue factor pathway inhibitor)
- B2M (beta-2-microglobulin)
- ZXDC (ZXD family zinc finger C)
- ARPC2 (actin related protein 2/3 complex subunit 2)
- CCBE1 (collagen and calcium binding EGF domains 1)
- RPS20 (ribosomal protein S20)
- ITGA3 (integrin subunit alpha 3)
- CALM2 (calmodulin 2)
- RPL35A (ribosomal protein L35a)
- SDC4 (syndecan 4)
- THBS1 (thrombospondin 1)
- ANKRD33B (ankyrin repeat domain 33B)
- LOXL2 (lysyl oxidase like 2)
- NFKBIZ (NFKB inhibitor zeta)
- MARCKS (myristoylated alanine rich protein kinase C substrate)
- UBE2V1 (ubiquitin conjugating enzyme E2 V1)
- UBR4 (ubiquitin protein ligase E3 component n-recognin 4)
- RPL12 (ribosomal protein L12)
- TAS2R14 (taste 2 receptor member 14)
- FTL (ferritin light chain)
- CCND1 (cyclin D1)
- NEDD4L (NEDD4 like E3 ubiquitin protein ligase)
- LMO7 (LIM domain 7)

Set: Benproperine (phosphate)_J82
Benproperine (phosphate) perturbation in J82 cell line (Tahoe Therapeutics)
